BRD-K17743313
Homo sapiens, Harmonizome dataset LINCS L1000 CMAP Chemical Perturbation Consensus Signatures

Set type: small molecule perturbation
Association: gene-small molecule associations by differential expression of gene following small molecule perturbation
Measurement: gene expression by L1000 assay

Increased expression (223):
SEC14L1, SYT13, SCGB2A1, ITGB8, MAPK9, DSG3, PRKCI, SOX17, ELF3, SCNN1A, BAAT, PRKACA, ASCC3, EMILIN2, C4BPA, KLK8, PTH2R, CCL21, ANP32E, CP, MEST, ADAM19, PSMD5, TNFRSF1B, C8B,
DCBLD2, ITIH1, CD226, CYP2E1, FAM107A, SERPINA10, AMIGO2, C7, APOH, DEFB4A, LIMS3, KLK7, APPBP2, SLC34A2, ANXA4, FOLR1, MUC16, HOXB6, ZNF217, COL7A1, CBX1, CSNK2B, FUT1, TNNT1, BICD2,
SOCS3, KISS1, ANKS1A, UXT, HSD17B8, SEH1L, SLFN12, SLPI, EXOSC7, VTN, SELL, GCNT4, DNAJC13, ANGPTL8, MPPED1, CFB, RAP1A, TMPRSS4, ADH1A, CD19, SP140, ADH7, HTATSF1, APCS, CFHR2,
HSP90AB1, CHST2, F2, KLK10, TDO2, WFDC2, CRP, MAP3K9, OR2H1, GABBR2, ATG3, PTPN2, AQP6, STK17B, APOA1, MAL, PEA15, ARL4D, IL3, INHBB, TACSTD2, PRB3, CAMSAP2, RCAN2, AZF1,
ITGB7, GRHL2, PFDN2, CYTIP, FLOT1, API5, ATP13A3, SPANXD, CSNK1G1, MPZL1, HABP2, MMP19, GAB2, KLK6, ALPP, NNMT, PTPN14, FCAR, ACSL4, HNRNPH3, GNAT2, CYP3A7, CLNS1A, RARRES2, APOA4,
SLC16A5, F9, POTEKP, SCAF8, PON1, AVL9, GTF3C5, FOXA2, LAPTM4B, PPA1, C8A, GABRA3, PTPRU, NABP1, SERPINC1, SPON1, AMOTL2, TLR2, CSN2, ADGRA2, ITIH3, IL12RB1, OSBPL11, MARCHF1, SERPINE1,
FTSJ1, LAMP3, C8G, SCGB1D2, ACTB, WSB2, SCN10A, TNNC1, SMC3, SRSF4, DEFB1, NFIX, GDF10, DNASE1L3, APOL1, PIAS3, BRD7, TJP2, IPO7, TGOLN2, PRKAR1A, PTHLH, HPR, SLCO1B1, HLA-DOB,
IER3, HPS5, SLC25A24, PAK2, CCND3, TBCB, CCL19, SUCLA2, ZFP36, WDR77, DHX9, IL21, F11, MID1IP1, GPR107, FOSB, CPN1, AQP5, RASSF2, VPS52, GPR171, FGL1, YES1, WNT11, HSPB3,
EIF4A2, CR2, STX6, FGF18, PCDH17, RNLS, AHCYL1, GPR183, GBP1, BACE1, IQSEC3, CR1, NISCH, HADHB, SCARB1, RBM8A, PHLDA2, APOC3, KCNH6, MTREX, CFHR4, SLC2A6, CACNG5

Decreased expression (197):
CEP290, PYCR1, IFNA2, TMED3, SRRD, CPLX2, P2RX2, H1-0, KIF18A, NECAB2, TXN2, CC2D2B, PRKRIP1, MGAT4A, NFE2L2, PSMC3IP, SETMAR, CNTLN, BMP8A, GALR3, ZNF234, CENPM, VILL, ZNF197, DGCR5,
WDR25, EOLA2, TUBD1, CDC25C, TESK2, RPS28, SULT1A1, CWH43, SSTR2, DTWD1, KIF15, ACP6, MTG1, LTA4H, ORC5, MTMR12, CAPN9, GPR32, ZNF37BP, MST1R, MAGEB2, COQ7, ANKRD28, GINS3, ALKBH1,
CAMP, GNE, PRLR, CHEK2, CCSER2, THSD7A, NDUFA9, TMEM45A, RAD52, HYDIN, COL8A2, TCEAL9, FBXO5, ETNK1, SLC25A6, TUBAL3, RNF186, EXO1, TXLNG, ASB7, SOD1, FAM120C, ZFX, BRCA2, BNIP1,
PIGH, AASS, LRRC19, GLA, MXRA8, PRIM1, HOXD13, PSPH, HTR4, CYB561D2, REG1A, ZBTB7C, PPARGC1A, SACK1E, CYP20A1, CHRNA5, TNFRSF11A, ZNF518A, GCAT, PPP2R3C, GAK, POP7, B3GALT5, MAPK10, USPL1,
RABGAP1L, DACH1, ASMT, PCNT, ATF7IP2, PIAS1, NKX2-5, SLC8B1, RWDD2A, SULT1A2, OSER1, CCL5, BLM, ISG20, CD83, EOLA1, ACTR3B, MYO5C, FAM234B, LZTR1, ARVCF, OAS1, DNASE2B, SLC4A4, GPR85,
NPL, SLC26A10P, TRMT2B, CTPS2, GLB1L2, XKR8, KIF20B, SAP30L, POLE, RTCB, EIF3K, KPNA5, SLC28A2, JTB, CATSPERB, PLA2G10, ITPKA, NOX4, KBTBD11, HIC2, ZG16, ATP5MF, PGM3, KCNAB1, RECQL4,
CDR2, CCDC15, HMGN5, GDPD3, NME4, HHIPL2, AZGP1P1, SGSM3, PIGB, MLLT3, SYTL2, AGR2, NHLH1, KL, SLC35A3, UQCRH, FBXO3, YPEL1, MYL1, MTNAP1, COCH, ZC4H2, SUV39H2, CROCCP2, ZNF117,
ZNF189, PAX6, RNF130, METTL22, SLC35E3, NUBP2, IFT20, PDK3, SPINK4, ZNF107, SLC25A37, NPRL2, SPATA6, CHRNA6, RNFT2, MEF2A, CLK4, DGKD, DET1, UGT2A3, POLR2J, CENPE
